Organism: Homo sapiens
Source: Enrichr library LINCS L1000 Chem Pert
Set type: genes differentially expressed after treatment with a drug or compound
Resource: https://clue.io/

Up-regulated or higher (60):
- AAGAB (alpha and gamma adaptin binding protein)
- ABCA4 (ATP binding cassette subfamily A member 4)
- ABCA5 (ATP binding cassette subfamily A member 5)
- ABCA6 (ATP binding cassette subfamily A member 6)
- ACAT2 (acetyl-CoA acetyltransferase 2)
- ADAM17 (ADAM metallopeptidase domain 17)
- AFF1 (ALF transcription elongation factor 1)
- AKR1C2 (aldo-keto reductase family 1 member C2)
- ALDH7A1 (aldehyde dehydrogenase 7 family member A1)
- ALOX5AP (arachidonate 5-lipoxygenase activating protein)
- ASRGL1 (asparaginase and isoaspartyl peptidase 1)
- ATG9A (autophagy related 9A)
- ATP6V0E1 (ATPase H+ transporting V0 subunit e1)
- BHMT2 (betaine--homocysteine S-methyltransferase 2)
- BMP15 (bone morphogenetic protein 15)
- BZW1 (basic leucine zipper and W2 domains 1)
- C1QA (complement C1q A chain)
- C1QB (complement C1q B chain)
- CA5BP1 (carbonic anhydrase 5B pseudogene 1)
- CALM1 (calmodulin 1)
- CCDC25 (coiled-coil domain containing 25)
- CCKBR (cholecystokinin B receptor)
- CCR9 (C-C motif chemokine receptor 9)
- CD44 (CD44 molecule (IN blood group))
- CDKN2A (cyclin dependent kinase inhibitor 2A)
- CEP85 (centrosomal protein 85)
- CHD9 (chromodomain helicase DNA binding protein 9)
- CHMP6 (charged multivesicular body protein 6)
- COPZ1 (coat protein complex I subunit zeta 1)
- CPED1 (cadherin like and PC-esterase domain containing 1)
- CREB3L1 (cAMP responsive element binding protein 3 like 1)
- DNMT3L (DNA methyltransferase 3 like)
- EDA (ectodysplasin A)
- EDA2R (ectodysplasin A2 receptor)
- GJB5 (gap junction protein beta 5)
- GNAT1 (G protein subunit alpha transducin 1)
- GP2 (glycoprotein 2)
- GP9 (glycoprotein IX platelet)
- GYS1 (glycogen synthase 1)
- HMCES (5-hydroxymethylcytosine binding, ES cell specific)
- HMGCR (3-hydroxy-3-methylglutaryl-CoA reductase)
- ITGA2B (integrin subunit alpha 2b)
- MAP3K4 (mitogen-activated protein kinase kinase kinase 4)
- MAPKAPK5 (MAPK activated protein kinase 5)
- MFSD1 (major facilitator superfamily domain containing 1)
- NALF2 (NALCN channel auxiliary factor 2)
- NFKB2 (nuclear factor kappa B subunit 2)
- NOL3 (nucleolar protein 3)
- NPEPL1 (aminopeptidase like 1)
- PIK3R3 (phosphoinositide-3-kinase regulatory subunit 3)
- POU5F1P4 (POU class 5 homeobox 1 pseudogene 4)
- REEP4 (receptor accessory protein 4)
- SLC25A14 (solute carrier family 25 member 14)
- SMC1A (structural maintenance of chromosomes 1A)
- UGGT1 (UDP-glucose glycoprotein glucosyltransferase 1)
- UGT8 (UDP glycosyltransferase 8)
- WNT7A (Wnt family member 7A)
- WSB2 (WD repeat and SOCS box containing 2)
- ZNF586 (zinc finger protein 586)
- ZNF813 (zinc finger protein 813)

Down-regulated or lower (101):
EIF1AX, RPL39L, CUL9, IDH2, CAMK2B, GABRR2, ASPA, EP300, ABI2, ZNF33B, CYP1A1, SKIC2, CCDC170, OXA1L, ILK, ARHGAP33, ANKRD12, CALB2, CNOT6, EAF2, PVR, HMG20B, CREB1, BHLHE40, DIP2A,
ATP8B2, GFPT1, ATXN1, EFCAB11, ERAP1, SRC, DICER1, EIF4A2, ARF1, ANK1, CDHR1, DUS1L, API5, APLNR, EPAS1, TGM2, CLTB, AGER, HOXB8, IL16, CACYBP, HBB, NUP93, KIFBP, LRP3,
H2BC12, CALU, PAH, EIF5A, STAMBP, CLN3, CALY, MTFR1, ATP6V1C1, DNAH9, TPD52L2, NUDT21, DOCK9, CIRBP, AMOT, CASC3, KCNA6, CACNA1I, NR2E3, CHL1, CCDC81, ACTR5, QKI, NET1, TGM1,
CD81, EPB41L1, SUV39H1, CYP2A6, FBLN1, GYG2, CRISP3, ID4, CALM1, APOBEC3G, CFLAR, CRTAP, ADCK2, CLEC7A, ALDH3A2, CD207, ID3, GAPDH, NRIP3, CBLB, BLK, ARHGAP32, ITGBL1, CDC42BPA, CRK,
GPR137

Gene list: CPC014 NEU 24H-trichostatin a-10.0
